Gene set: Targeting sirna sequence, PMC6586626 (Table2)
Species: Homo sapiens
Database: Enrichr library Table Mining of CRISPR Studies
Study: PMC6586626
Set type: hits from tables of published CRISPR screens

Genes (21):
GTF2B MITF TEAD1 IRF5 NR1H2 NFIC FOS MEF2A CTCF ETS1 PPARG TCF7 GATA4 CBFB SOX2 SREBF1 MAF HNF4A E2F4 CEBPA FOXO1
